Gene list: LJP006 BT20 3H-radicicol-3.33
Species: Homo sapiens
Database: Enrichr library LINCS L1000 Chem Pert
Set type: genes differentially expressed after treatment with a drug or compound
Resource: https://clue.io/

Up-regulated or higher (42):
ODC1, GUSBP11, CD163, PDIA4, COL3A1, DDIT3, IGL, DNAJB9, KRT6A, IGKC, DDIT4, LYZ, FKBP11, MT1F, HSPA1A, SERPING1, IGKV4-1, HERPUD1, TTN, SLPI, IGLV2-23, HMOX1, IGHD, IGKV1-5, HMGCS1,
HSP90B1, HSPH1, XBP1, SDF2L1, PHLDA1, HSPA6, DNAJB1, HYOU1, IGLJ3, PROM1, HSPA5, LUM, MANF, ME1, IGHM, BAG3, S100P

Down-regulated or lower (5):
CDKN1B, NUAK1, LDHB, SDC2, RNH1
